Gene list: Hydroxyfasudil_MIA PaCa-2
Species: Homo sapiens
Database: Harmonizome dataset Tahoe Therapeutics Tahoe 100M Perturbation Atlas
Description: Hydroxyfasudil perturbation in MIA PaCa-2 cell line (Tahoe Therapeutics)
Set type: drug perturbation
Association: gene-drug perturbation associations by differential expression of gene following drug perturbation
Measurement: gene expression by RNA-seq

Increased expression (100):
- PSD3 (pleckstrin and Sec7 domain containing 3)
- HSP90AA1 (heat shock protein 90 alpha family class A member 1)
- MACF1 (microtubule actin crosslinking factor 1)
- WWTR1 (WW domain containing transcription regulator 1)
- HSP90AB1 (heat shock protein 90 alpha family class B member 1)
- SERPINA3 (serpin family A member 3)
- DST (dystonin)
- BCAR3 (BCAR3 adaptor protein, NSP family member)
- CAPRIN2 (caprin family member 2)
- GBE1 (1,4-alpha-glucan branching enzyme 1)
- ZDHHC14 (zDHHC palmitoyltransferase 14)
- ASAP1 (ArfGAP with SH3 domain, ankyrin repeat and PH domain 1)
- RPS12 (ribosomal protein S12)
- HSPA8 (heat shock protein family A (Hsp70) member 8)
- MCTP1 (multiple C2 and transmembrane domain containing 1)
- ZSWIM6 (zinc finger SWIM-type containing 6)
- ZBTB38 (zinc finger and BTB domain containing 38)
- KMT2E (lysine methyltransferase 2E (inactive))
- HDAC9 (histone deacetylase 9)
- SQSTM1 (sequestosome 1)
- ANGPTL4 (angiopoietin like 4)
- CXCL8 (C-X-C motif chemokine ligand 8)
- ASAP2 (ArfGAP with SH3 domain, ankyrin repeat and PH domain 2)
- JMJD1C (jumonji domain containing 1C)
- DNAJB1 (DnaJ heat shock protein family (Hsp40) member B1)
- TP63 (tumor protein p63)
- NPAS2 (neuronal PAS domain protein 2)
- RPS3 (ribosomal protein S3)
- BIRC3 (baculoviral IAP repeat containing 3)
- INTS6 (integrator complex subunit 6)
- ZEB1 (zinc finger E-box binding homeobox 1)
- HOMER1 (homer scaffold protein 1)
- SDCCAG8 (SHH signaling and ciliogenesis regulator SDCCAG8)
- PDE10A (phosphodiesterase 10A)
- KCNMA1 (potassium calcium-activated channel subfamily M alpha 1)
- CUBN (cubilin)
- ARHGAP5 (Rho GTPase activating protein 5)
- MYOF (myoferlin)
- DNER (delta/notch like EGF repeat containing)
- ADARB1 (adenosine deaminase RNA specific B1)
- NEK10 (NIMA related kinase 10)
- CFLAR (CASP8 and FADD like apoptosis regulator)
- ITPR3 (inositol 1,4,5-trisphosphate receptor type 3)
- GOLGB1 (golgin B1)
- TRIP12 (thyroid hormone receptor interactor 12)
- ATP2B4 (ATPase plasma membrane Ca2+ transporting 4)
- APP (amyloid beta precursor protein)
- ZMIZ1 (zinc finger MIZ-type containing 1)
- TM4SF1 (transmembrane 4 L six family member 1)
- CMIP (c-Maf inducing protein)
- NAV2 (neuron navigator 2)
- BICD1 (BICD cargo adaptor 1)
- TFPI (tissue factor pathway inhibitor)
- DOCK1 (dedicator of cytokinesis 1)
- IGF2BP2 (insulin like growth factor 2 mRNA binding protein 2)
- CACHD1 (cache domain containing 1)
- HSPH1 (heat shock protein family H (Hsp110) member 1)
- SLC38A1 (solute carrier family 38 member 1)
- ERCC6L2 (ERCC excision repair 6 like 2)
- TAF1 (TATA-box binding protein associated factor 1)
- SPTBN1 (spectrin beta, non-erythrocytic 1)
- SVIL (supervillin)
- HIVEP1 (HIVEP zinc finger 1)
- RPS8 (ribosomal protein S8)
- RPL27 (ribosomal protein L27)
- IQCJ-SCHIP1 (IQCJ-SCHIP1 readthrough)
- HERC4 (HECT and RLD domain containing E3 ubiquitin protein ligase 4)
- BNIP3L (BCL2 interacting protein 3 like)
- CXCL5 (C-X-C motif chemokine ligand 5)
- SYNE2 (spectrin repeat containing nuclear envelope protein 2)
- UACA (uveal autoantigen with coiled-coil domains and ankyrin repeats)
- DIAPH1 (diaphanous related formin 1)
- STAT1 (signal transducer and activator of transcription 1)
- RPL37A (ribosomal protein L37a)
- CSMD3 (CUB and Sushi multiple domains 3)
- ADAM22 (ADAM metallopeptidase domain 22)
- ERC1 (ELKS/RAB6-interacting/CAST family member 1)
- EEF1A1 (eukaryotic translation elongation factor 1 alpha 1)
- NTSR1 (neurotensin receptor 1)
- RPL31 (ribosomal protein L31)
- FAM120B (family with sequence similarity 120 member B)
- RPS6KA3 (ribosomal protein S6 kinase A3)
- AHCYL2 (adenosylhomocysteinase like 2)
- MBD5 (methyl-CpG binding domain protein 5)
- AKAP13 (A-kinase anchoring protein 13)
- TXNRD1 (thioredoxin reductase 1)
- AREG (amphiregulin)
- ANO6 (anoctamin 6)
- USP34 (ubiquitin specific peptidase 34)
- KDM4C (lysine demethylase 4C)
- SPTAN1 (spectrin alpha, non-erythrocytic 1)
- PLEKHA4 (pleckstrin homology domain containing A4)
- RALGAPA1 (Ral GTPase activating protein catalytic subunit alpha 1)
- DSCAM (DS cell adhesion molecule)
- RPL26 (ribosomal protein L26)
- PRAG1 (PEAK1 related, kinase-activating pseudokinase 1)
- AEBP2 (AE binding protein 2)
- MTHFD2L (methylenetetrahydrofolate dehydrogenase (NADP+ dependent) 2 like)
- RUNX1 (RUNX family transcription factor 1)
- PODXL (podocalyxin like)

Decreased expression (100):
GAPDH, PTMA, HSPA5, TMSB10, VIM, TMSB4X, ERO1A, POTEF, NFAT5, HSP90B1, NUCKS1, HMGA1, RPL35A, SEMA3A, KHDRBS1, TXNIP, IL1RAPL1, HLA-B, SLC38A2, PGK1, SERPINE1, GPRC5A, ACTG1, ZNF292, SEMA3C,
DLG1, CANX, TOP2A, RASSF8, KDM3A, RBM25, NPEPPS, TMEM123, GNAS, CENPF, ADAM10, LOC112694756, EPHA4, YBX1, PABPC1, SMURF1, XPO1, MAP1LC3B, ZFP36L1, ARL6IP1, WSB1, EFNA5, TOMM20, TUBB, SMG1,
ZNF207, HNRNPU, FBXO11, KPNB1, YWHAZ, LMAN1, FUS, ZNF217, NOP58, ASH1L, AFF4, MARCHF6, EIF3M, ZMYND8, EIF2AK2, RPS24, PTP4A2, MAP3K2, ARID4B, VDAC1, TPI1, S100A9, NDRG1, RBM39, ESYT2,
SLC25A36, WASF2, MT1X, PUM2, YY1, WDR45B, EZR, DPYD, PHIP, CALR, MATR3, NAMPT, BSG, GARS1, LDHA, SMC4, MT1E, RIGI, TAPBP, SBF2, ALDH7A1, CCNL1, WARS1, HMGB1, SYNCRIP
